Gene list: CR1
Species: Homo sapiens
Database: Enrichr library LINCS L1000 CRISPR KO Consensus Sigs
Set type: genes differentially expressed after knockdown, knockout, mutation or overexpression of the named gene
Resource: https://maayanlab.cloud/sigcom-lincs/#/Download

Up-regulated or higher (246):
IFITM2, FOXC1, IRF9, TMEM140, CD177, CARMIL1, CLC, IFI6, TIMM22, SOSTDC1, CCN6, OAS1, BASP1, TNFSF10, TSPAN1, SKAP2, PECR, CDH13, CALML5, RXYLT1, IFIH1, KRT16, HBD, SLPI, KLK7,
AKAP8, OAS2, MRPS11, MMACHC, S100A9, NQO2, PKP1, SLC2A1, KRT6A, NUDT4, GPX1, SPRR2B, DNASE1L3, FXYD2, BPHL, COBLL1, SLC27A2, SLC6A12, CFB, SP110, CPS1, TNIP1, VSNL1, SOCS2, YPEL5,
SERPINB5, ATP6V1D, OSBPL10, CRELD2, IFIT1, MSLN, CST7, MVP, MT1E, L1CAM, BAMBI, SLC44A4, SORBS3, SYT1, HLA-A, KLHL27, TYRP1, COG7, PTPRCAP, TSNAX, MX1, FOLR1, HLA-C, RTP4, FMO4,
MIF, KLF5, PRKACB, KCNJ15, NDRG4, OXA1L, MT1HL1, STAT1, FIBP, S100A2, EFNA1, IFI35, TFR2, DSG1, TIMP3, GM2A, DDX60, RSAD2, BCL11A, NCDN, S100A7, INHBA, MFAP3L, COPE, PACSIN2,
ATP6V1F, QPRT, PAPSS2, CCNA1, IL7R, GNMT, BANK1, RAB29, PPBP, STYXL1, MICAL2, KRT5, BTN3A3, DNAJC12, LYPD3, LYRM4, QDPR, IFI27, GUCY1A1, COX7A2L, MT2A, APLP1, CXCL10, SFN, ISG20,
GALNT14, AVPI1, BHMT, ACOT13, ADO, IRF6, MYCL, IFIT2, COPS7A, CDA, PI3, MT1F, IFITM1, CYFIP2, SNCA, ALDH7A1, PAH, CD74, CCND3, IFI44L, CREBL2, FGGY, NVL, CRYM, IFITM3,
HLA-B, SV2B, BBOX1, MMP9, PRPF4, KRT6B, USP18, CNPY3, ZNHIT1, GPI, SPRR1A, ST3GAL4, PHF20, OPTN, SUGCT, ARG1, CNP, SPRED2, GPR137B, MAP7, CYP27A1, CHST15, IFIT3, CALML3, OGDHL,
PSMF1, IFI44, IFIT5, TSC22D1, MT1X, ADAT1, ZNF430, CLCA2, HERC6, VAMP8, BMP4, OASL, DNAJA3, LIMA1, GNPTAB, WDR7, UBE2L6, ATOX1, IRF7, PRSS21, LAMP3, SPRR1B, TACSTD2, PSMB8, CWH43,
CD52, ANG, KRT14, PHB2, SDC1, MT1G, DUSP2, HOXB13, WASHC4, SLC26A2, GCAT, RSL1D1, TRIM14, MRPL49, STAT3, IL1RN, BST2, BEX3, DHTKD1, DEFB1, BPIFA1, GALNT1, KRT17, LITAF, NUAK1,
KRT1, AQP3, FKBP11, ISG15, POLD4, ENPP1, SERPINI1, ASB13, KYNU, TNFAIP3, GMPR, MT1H, ZNF91, S100A8, LCN2, RABIF, VCAM1, TARP, DCK, CD8A, MPHOSPH8

Down-regulated or lower (245):
ACADVL, ACKR1, ACTA1, ADAM9, ADGRL2, ADGRL4, AGR2, AKR1B1, AKR1B10, AKR1C3, ALB, ALDH1A1, ALOX5, ANGPT2, ANK2, APOA2, APOB, APOLD1, ARGLU1, ARID1A, ARL14, ASNS, ATP1A2, ATP2A2, AZGP1,
BEX1, BHLHE41, BTBD3, C1QB, CA3, CAPN6, CAV1, CBX1, CCNB1, CCT6A, CD93, CDH1, CDH2, CDH5, CDK2, CDK5RAP3, CFD, CHRDL1, CILP, CLDN5, CNN3, COL14A1, COL15A1, COL1A2, COL21A1,
COL6A2, CRY1, CTSZ, CXCL5, DAZAP1, DCHS1, DDX3X, DEFA5, DES, DHRS2, DLC1, DLG5, DLK1, DNMT1, DPT, DPYD, DUSP5, ECT2, EDNRB, EFEMP1, EFNB2, EIF1AX, ELOVL2, EMP1, EPB41L3,
EPCAM, F13A1, FABP4, FADS1, FAM3C, FBXO11, FCGBP, FCGR2A, FGG, FHL1, FILIP1L, FNDC3B, FSTL1, FZD5, FZD6, GABRE, GALC, GATM, GCNT1, GJA1, GNA11, GOLGA8A, GOLM1, GYG2, HEPH,
HGF, HHEX, HMGCS1, HNRNPA2B1, HNRNPDL, HNRNPR, HOMER1, HPGD, HS3ST1, IGFBP5, INSR, ITGA6, ITM2A, KANK2, KDM6A, KLHL41, KRT18, KRT19, KRT7, KRT8, LAMA2, LAMA4, LAMC1, LGALS4, LGR5,
LPL, LRIG1, LSM5, LUC7L3, LYZ, MAGEA12, MAGEA3, MAGEA6, MAOA, MCM7, MDM2, MGP, MLXIP, MMD, MMP1, MPPED2, MRPS30, MS4A4A, MSN, MXRA5, MYBPC1, MYH2, MYL2, MYO5C, MYOT,
NID1, NID2, NLGN4X, NOVA1, NRP1, NTS, OGN, OGT, OLFM4, OLFML2B, OLFML3, OPHN1, OTUD3, PBX1, PCDH17, PCDH9, PCSK5, PFDN4, PFKFB3, PKIA, PLAAT3, PLCB1, PLIN2, PLOD2, PMP22,
PNISR, PNN, PRKDC, PRRX1, PSAT1, PTGER4, RAI2, RASA4, RDX, REG1A, REG3A, RNASE1, RRAGA, RRS1, RTN2, SAMSN1, SCAMP1, SCD, SCD5, SCGB1D2, SCGB2A2, SDC2, SDC3, SFRP1, SLC24A3,
SLC35G2, SLC39A6, SLC7A1, SLIT2, SLN, SMC1A, SNRNP70, SNX7, SOX17, SPINK1, SPON2, SQLE, SRPX, SRSF1, SSBP2, STC1, STC2, SUB1, SUN1, SYNM, TAF15, TARDBP, TCIM, TF, TFF1,
TFF3, TFRC, TGFBI, THBS4, TMEM123, TMEM70, TNC, TNNC2, TPBG, TPM3, TSPAN7, TYMS, UPF3B, VEGFA, VSIG4, VWF, YES1, ZBTB18, ZNF217, ZNF532
